Set: BRD-K67619794_2,6-difluoro-N-{4-[2,2,2-trifluoro-1-hydroxy-1-(trifluoromethyl)ethyl]phenyl}benzamide_A375_24.0_h_10.0_um
Species: Homo sapiens
Database: Harmonizome dataset LINCS L1000 CMAP Signatures of Differentially Expressed Genes for Small Molecules
Set type: small molecule perturbation
Association: gene-small molecule associations by differential expression of gene following small molecule perturbation
Measurement: gene expression by L1000 assay

Increased expression (53):
- REG1A (regenerating family member 1 alpha)
- REG3A (regenerating family member 3 alpha)
- ADA2 (adenosine deaminase 2)
- NCAM1 (neural cell adhesion molecule 1)
- RNF130 (ring finger protein 130)
- TRIB2 (tribbles pseudokinase 2)
- H2BC8 (H2B clustered histone 8)
- ANGPTL4 (angiopoietin like 4)
- CLC (Charcot-Leyden crystal galectin)
- SPRR3 (small proline rich protein 3)
- FABP6 (fatty acid binding protein 6)
- SMC1A (structural maintenance of chromosomes 1A)
- TFF1 (trefoil factor 1)
- SFRP1 (secreted frizzled related protein 1)
- IGHM (immunoglobulin heavy constant mu)
- CRABP2 (cellular retinoic acid binding protein 2)
- IGFBP2 (insulin like growth factor binding protein 2)
- TRD (T cell receptor delta locus)
- HBD (hemoglobin subunit delta)
- CA9 (carbonic anhydrase 9)
- ALDOB (aldolase, fructose-bisphosphate B)
- S100A8 (S100 calcium binding protein A8)
- VEGFA (vascular endothelial growth factor A)
- UBQLN2 (ubiquilin 2)
- SPON2 (spondin 2)
- 1060P11.3
- JUN (Jun proto-oncogene, AP-1 transcription factor subunit)
- IPO13 (importin 13)
- PRUNE2 (prune homolog 2 with BCH domain)
- COXFA4L2 (cytochrome c oxidase hypoxia associated subunit FA4L2)
- IGL (immunoglobulin lambda locus)
- NELL2 (neural EGFL like 2)
- POU2AF1 (POU class 2 homeobox associating factor 1)
- PRSS2 (serine protease 2)
- AUTS2 (activator of transcription and developmental regulator AUTS2)
- FRY (FRY microtubule binding protein)
- MZB1 (marginal zone B and B1 cell specific protein)
- TXNIP (thioredoxin interacting protein)
- STC1 (stanniocalcin 1)
- ZFP36L1 (ZFP36 like 1 zinc finger CCCH-type)
- IGHD (immunoglobulin heavy constant delta)
- TRDV3 (T cell receptor delta variable 3)
- GUSBP11 (GUSB pseudogene 11)
- CD36 (CD36 molecule (CD36 blood group))
- S100P (S100 calcium binding protein P)
- DEFA5 (defensin alpha 5)
- CD200 (CD200 molecule)
- BLNK (B cell linker)
- DENND1B (DENN domain containing 1B)
- TMEM158 (transmembrane protein 158)
- CD79A (CD79a molecule)
- PLEK2 (pleckstrin 2)
- FCGBP (Fc gamma binding protein)

Decreased expression (109):
- ACSL1 (acyl-CoA synthetase long chain family member 1)
- ADAM9 (ADAM metallopeptidase domain 9)
- ADI1 (acireductone dioxygenase 1)
- ADIPOQ (adiponectin, C1Q and collagen domain containing)
- AHR (aryl hydrocarbon receptor)
- ANXA7 (annexin A7)
- AREG (amphiregulin)
- ATF1 (activating transcription factor 1)
- BET1 (Bet1 golgi vesicular membrane trafficking protein)
- C3 (complement C3)
- C5orf22 (chromosome 5 open reading frame 22)
- CAPZA2 (capping actin protein of muscle Z-line subunit alpha 2)
- CCN3 (cellular communication network factor 3)
- CD24 (CD24 molecule)
- CD55 (CD55 molecule (Cromer blood group))
- CD59 (CD59 molecule (CD59 blood group))
- CDC42 (cell division cycle 42)
- CETN3 (centrin 3)
- COL4A3 (collagen type IV alpha 3 chain)
- CP (ceruloplasmin)
- CPM (carboxypeptidase M)
- CRIM1 (cysteine rich transmembrane BMP regulator 1)
- CXCL14 (C-X-C motif chemokine ligand 14)
- CYCS (cytochrome c, somatic)
- DAB2 (DAB adaptor protein 2)
- DKK1 (dickkopf Wnt signaling pathway inhibitor 1)
- DLD (dihydrolipoamide dehydrogenase)
- DOCK4 (dedicator of cytokinesis 4)
- DST (dystonin)
- DUSP10 (dual specificity phosphatase 10)
- DYNLT3 (dynein light chain Tctex-type 3)
- EBNA1BP2 (EBNA1 binding protein 2)
- EDN1 (endothelin 1)
- EIF5A (eukaryotic translation initiation factor 5A)
- EMP1 (epithelial membrane protein 1)
- EREG (epiregulin)
- ETNK1 (ethanolamine kinase 1)
- FADS3 (fatty acid desaturase 3)
- FAH (fumarylacetoacetate hydrolase)
- FOSL2 (FOS like 2, AP-1 transcription factor subunit)
- FZD6 (frizzled class receptor 6)
- G3BP2 (G3BP stress granule assembly factor 2)
- GDF15 (growth differentiation factor 15)
- GOLPH3 (golgi phosphoprotein 3)
- GPRC5A (G protein-coupled receptor class C group 5 member A)
- HDGFL3 (HDGF like 3)
- HLTF (helicase like transcription factor)
- HOXB7 (homeobox B7)
- HPRT1 (hypoxanthine phosphoribosyltransferase 1)
- IGF1R (insulin like growth factor 1 receptor)
- IGFBP7 (insulin like growth factor binding protein 7)
- IL18 (interleukin 18)
- ITGAV (integrin subunit alpha V)
- KRT14 (keratin 14)
- KRT17 (keratin 17)
- LAPTM4B (lysosomal protein transmembrane 4 beta)
- LY75 (lymphocyte antigen 75)
- LYPLA1 (lysophospholipase 1)
- MAPKAPK3 (MAPK activated protein kinase 3)
- MET (MET proto-oncogene, receptor tyrosine kinase)
- MYO6 (myosin VI)
- NEDD9 (neural precursor cell expressed, developmentally down-regulated 9)
- NETO2 (neuropilin and tolloid like 2)
- NFIB (nuclear factor I B)
- NNMT (nicotinamide N-methyltransferase)
- NNT (nicotinamide nucleotide transhydrogenase)
- NR4A1 (nuclear receptor subfamily 4 group A member 1)
- NRIP1 (nuclear receptor interacting protein 1)
- OXCT1 (3-oxoacid CoA-transferase 1)
- PAICS (phosphoribosylaminoimidazole carboxylase and phosphoribosylaminoimidazolesuccinocarboxamide synthase)
- PAPSS2 (3'-phosphoadenosine 5'-phosphosulfate synthase 2)
- PBK (PDZ binding kinase)
- PEG10 (paternally expressed 10)
- PFKFB3 (6-phosphofructo-2-kinase/fructose-2,6-biphosphatase 3)
- PHF20 (PHD finger protein 20)
- PIK3R1 (phosphoinositide-3-kinase regulatory subunit 1)
- PPA1 (inorganic pyrophosphatase 1)
- PRPF4 (pre-mRNA splicing tri-snRNP complex factor PRPF4)
- PSMG1 (proteasome assembly chaperone 1)
- RALA (RAS like proto-oncogene A)
- RBM7 (RNA binding motif protein 7)
- RECQL (RecQ like helicase)
- RFK (riboflavin kinase)
- RGS1 (regulator of G protein signaling 1)
- S100A2 (S100 calcium binding protein A2)
- SCNN1A (sodium channel epithelial 1 subunit alpha)
- SLC25A4 (solute carrier family 25 member 4)
- SLC26A2 (solute carrier family 26 member 2)
- SLC39A8 (solute carrier family 39 member 8)
- SLPI (secretory leukocyte peptidase inhibitor)
- SMNDC1 (survival motor neuron domain containing 1)
- SNAPC1 (small nuclear RNA activating complex polypeptide 1)
- SYNM (synemin)
- TAF1D (TATA-box binding protein associated factor, RNA polymerase I subunit D)
- TCEAL9 (transcription elongation factor A like 9)
- TCIM (transcriptional and immune response regulator)
- TFAM (transcription factor A, mitochondrial)
- TFPI (tissue factor pathway inhibitor)
- TGFBR2 (transforming growth factor beta receptor 2)
- TGM2 (transglutaminase 2)
- THBS1 (thrombospondin 1)
- TM4SF1 (transmembrane 4 L six family member 1)
- TMEM267 (transmembrane protein 267)
- TNC (tenascin C)
- TOP2A (DNA topoisomerase II alpha)
- TSPAN3 (tetraspanin 3)
- TXNDC9 (thioredoxin domain containing 9)
- UCHL1 (ubiquitin C-terminal hydrolase L1)
- USP22 (ubiquitin specific peptidase 22)
